Allopurinol_SW 1271
Homo sapiens, Harmonizome dataset Tahoe Therapeutics Tahoe 100M Perturbation Atlas

Allopurinol perturbation in SW 1271 cell line (Tahoe Therapeutics)

Set type: drug perturbation
Association: gene-drug perturbation associations by differential expression of gene following drug perturbation
Measurement: gene expression by RNA-seq

Increased expression (100):
- HSP90B1 (heat shock protein 90 beta family member 1)
- TAF1D (TATA-box binding protein associated factor, RNA polymerase I subunit D)
- HSP90AB1 (heat shock protein 90 alpha family class B member 1)
- EEF2 (eukaryotic translation elongation factor 2)
- HSP90AA1 (heat shock protein 90 alpha family class A member 1)
- RBM39 (RNA binding motif protein 39)
- HNRNPU (heterogeneous nuclear ribonucleoprotein U)
- TPX2 (TPX2 microtubule nucleation factor)
- ANXA1 (annexin A1)
- GOLGA4 (golgin A4)
- HSPA5 (heat shock protein family A (Hsp70) member 5)
- NPM1 (nucleophosmin 1)
- NAMPT (nicotinamide phosphoribosyltransferase)
- TOP2A (DNA topoisomerase II alpha)
- TXNRD1 (thioredoxin reductase 1)
- POLR2A (RNA polymerase II subunit A)
- SPAG9 (sperm associated antigen 9)
- HNRNPH1 (heterogeneous nuclear ribonucleoprotein H1)
- MATR3 (matrin 3)
- RSRC2 (arginine and serine rich coiled-coil 2)
- WAC (WW domain containing adaptor with coiled-coil)
- ANLN (anillin, actin binding protein)
- NUP58 (nucleoporin 58)
- SLC2A3 (solute carrier family 2 member 3)
- PCBP2 (poly(rC) binding protein 2)
- MYH9 (myosin heavy chain 9)
- CALR (calreticulin)
- KIF5B (kinesin family member 5B)
- ANXA2 (annexin A2)
- PPP1R15A (protein phosphatase 1 regulatory subunit 15A)
- ZNF292 (zinc finger protein 292)
- LCORL (ligand dependent nuclear receptor corepressor like)
- HNRNPA2B1 (heterogeneous nuclear ribonucleoprotein A2/B1)
- CANX (calnexin)
- HELZ (helicase with zinc finger)
- HILPDA (hypoxia inducible lipid droplet associated)
- PABPC1 (poly(A) binding protein cytoplasmic 1)
- ANKRD28 (ankyrin repeat domain 28)
- P4HA1 (prolyl 4-hydroxylase subunit alpha 1)
- DIAPH3 (diaphanous related formin 3)
- CHD1 (chromodomain helicase DNA binding protein 1)
- SYNCRIP (synaptotagmin binding cytoplasmic RNA interacting protein)
- SQSTM1 (sequestosome 1)
- AHCTF1 (AT-hook containing transcription factor 1)
- CALU (calumenin)
- DDX46 (DEAD-box helicase 46)
- MIS18BP1 (MIS18 binding protein 1)
- BSG (basigin (Ok blood group))
- ARIH1 (ariadne RBR E3 ubiquitin protein ligase 1)
- ECT2 (epithelial cell transforming 2)
- WDR43 (WD repeat domain 43)
- GLS2 (glutaminase 2)
- CENPF (centromere protein F)
- SEC24A (SEC24 homolog A, COPII component)
- HSPA8 (heat shock protein family A (Hsp70) member 8)
- HNRNPA1 (heterogeneous nuclear ribonucleoprotein A1)
- FUS (FUS DNA/RNA binding protein)
- SET (SET nuclear proto-oncogene)
- NUP153 (nucleoporin 153)
- ADM (adrenomedullin)
- DSCAM (DS cell adhesion molecule)
- EIF1 (eukaryotic translation initiation factor 1)
- SMC4 (structural maintenance of chromosomes 4)
- DNAJC5 (DnaJ heat shock protein family (Hsp40) member C5)
- TTK (TTK protein kinase)
- CALM2 (calmodulin 2)
- FANCI (FA complementation group I)
- NAP1L1 (nucleosome assembly protein 1 like 1)
- EEF1A1 (eukaryotic translation elongation factor 1 alpha 1)
- QKI (QKI, KH domain containing RNA binding)
- SRRM2 (serine/arginine repetitive matrix 2)
- TOP2B (DNA topoisomerase II beta)
- COPB1 (coat protein complex I subunit beta 1)
- MORF4L2 (mortality factor 4 like 2)
- YBX3 (Y-box binding protein 3)
- EZR (ezrin)
- UBR4 (ubiquitin protein ligase E3 component n-recognin 4)
- APLP2 (amyloid beta precursor like protein 2)
- COG5 (component of oligomeric golgi complex 5)
- CKAP2 (cytoskeleton associated protein 2)
- SBNO1 (strawberry notch homolog 1)
- GFPT1 (glutamine--fructose-6-phosphate transaminase 1)
- CKAP5 (cytoskeleton associated protein 5)
- EIF2S2 (eukaryotic translation initiation factor 2 subunit beta)
- SF3B1 (splicing factor 3b subunit 1)
- BRD2 (bromodomain containing 2)
- RAB1A (RAB1A, member RAS oncogene family)
- SPTAN1 (spectrin alpha, non-erythrocytic 1)
- XPO1 (exportin 1)
- SGO2 (shugoshin 2)
- IARS1 (isoleucyl-tRNA synthetase 1)
- TJP2 (tight junction protein 2)
- TNPO1 (transportin 1)
- CEP250 (centrosomal protein 250)
- CRY1 (cryptochrome circadian regulator 1)
- HNRNPDL (heterogeneous nuclear ribonucleoprotein D like)
- TSC22D2 (TSC22 domain family member 2)
- TPR (translocated promoter region, nuclear basket protein)
- UBQLN1 (ubiquilin 1)
- PPFIA1 (PPFI scaffold protein A1)

Decreased expression (100):
GAPDH, FNDC3B, TMSB10, HMGA2, PHLDB2, CD44, ZBTB20, UACA, DST, PRSS23, ITGA2, SERPINE2, DPYD, ZC3HAV1, MTHFD1L, TPT1, PLOD2, THSD4, SLC38A2, VIM, FMN1, ANGPTL4, IMMP2L, OSMR, NALCN,
NT5E, KCNMA1, AGAP1, RAI14, MAP4K4, ZMYND8, BMPR2, PITPNC1, RIGI, RAD51B, SLC25A37, DCBLD2, ATXN1, FNDC3A, SH3KBP1, RPL35A, SMURF2, PRR16, MACF1, IGF2, TIMP1, ERC2, PCED1B, SVIL, NPAS2,
TANC2, SDC4, SMYD3, ASAP1, POTEF, PALM2AKAP2, PRKCA, EXOC4, PRH1, FLNB, TBC1D8, SEMA3A, BPTF, UBE2E2, N4BP2L2, MARCKS, BICD1, SERPINE1, IGF2BP2, AHNAK, SBF2, SEMA3C, ARHGEF28, PMEPA1, ACTG1,
BASP1, PODXL, ZSWIM6, NAV3, PLEK2, FMNL2, PTPRG, ATM, EGFR, RNF213, TM4SF1, ARMH4, B2M, BCAR3, EXT1, FBXL7, SCAPER, WARS1, PTK2, RIN2, RABGAP1L, ATG7, RABGEF1, AKAP12, PARD3
